CPC013 NPC 24H-s1362-10.0
Homo sapiens, Enrichr library LINCS L1000 Chem Pert

Set type: genes differentially expressed after treatment with a drug or compound
Resource: https://clue.io/

Up-regulated or higher (80):
- ADAMTS8 (ADAM metallopeptidase with thrombospondin type 1 motif 8)
- ADH5 (alcohol dehydrogenase 5 (class III), chi polypeptide)
- ALOX5AP (arachidonate 5-lipoxygenase activating protein)
- ANK1 (ankyrin 1)
- AOX1 (aldehyde oxidase 1)
- APAF1 (apoptotic peptidase activating factor 1)
- ARHGEF12 (Rho guanine nucleotide exchange factor 12)
- ATF1 (activating transcription factor 1)
- ATP2B2 (ATPase plasma membrane Ca2+ transporting 2)
- BNIP3 (BCL2 interacting protein 3)
- BTF3P11 (basic transcription factor 3 pseudogene 11)
- CCHCR1 (coiled-coil alpha-helical rod protein 1)
- CD4 (CD4 molecule)
- CEP104 (centrosomal protein 104)
- COPS7B (COP9 signalosome subunit 7B)
- COPZ1 (coat protein complex I subunit zeta 1)
- CSNK1E (casein kinase 1 epsilon)
- CTNNAL1 (catenin alpha like 1)
- CTSE (cathepsin E)
- CYP3A43 (cytochrome P450 family 3 subfamily A member 43)
- DECR2 (2,4-dienoyl-CoA reductase 2)
- DEFB1 (defensin beta 1)
- DEPTOR (DEP domain containing MTOR interacting protein)
- DMWD (DM1 locus, WD repeat containing)
- DNMT1 (DNA methyltransferase 1)
- DTNA (dystrobrevin alpha)
- ERG (ETS transcription factor ERG)
- ESR1 (estrogen receptor 1)
- EZH2 (enhancer of zeste 2 polycomb repressive complex 2 subunit)
- FERMT2 (FERM domain containing kindlin 2)
- GABBR2 (gamma-aminobutyric acid type B receptor subunit 2)
- GFI1 (growth factor independent 1 transcriptional repressor)
- GNL3L (G protein nucleolar 3 like)
- H2BC8 (H2B clustered histone 8)
- HAUS5 (HAUS augmin like complex subunit 5)
- HAVCR1 (hepatitis A virus cellular receptor 1)
- HOMER2 (homer scaffold protein 2)
- HTR5A (5-hydroxytryptamine receptor 5A)
- HUNK (hormonally up-regulated Neu-associated kinase)
- HUS1 (HUS1 checkpoint clamp component)
- IGHM (immunoglobulin heavy constant mu)
- INF2 (inverted formin 2)
- ITGB1BP1 (integrin subunit beta 1 binding protein 1)
- ITGB5 (integrin subunit beta 5)
- ITPR1 (inositol 1,4,5-trisphosphate receptor type 1)
- KCNF1 (potassium voltage-gated channel modifier subfamily F member 1)
- KCNMA1 (potassium calcium-activated channel subfamily M alpha 1)
- KDM4B (lysine demethylase 4B)
- KRAS (KRas proto-oncogene, GTPase)
- LDB3 (LIM domain binding 3)
- LMX1B (LIM homeobox transcription factor 1 beta)
- MLNR (motilin receptor)
- MPZL1 (myelin protein zero like 1)
- NEDD4L (NEDD4 like E3 ubiquitin protein ligase)
- NFATC3 (nuclear factor of activated T cells 3)
- NFKBIB (NFKB inhibitor beta)
- NPR1 (natriuretic peptide receptor 1)
- NPY (neuropeptide Y)
- NQO2 (N-ribosyldihydronicotinamide:quinone dehydrogenase 2)
- NRSN2 (neurensin 2)
- NRXN2 (neurexin 2)
- NSUN6 (NOP2/Sun RNA methyltransferase 6)
- P2RY14 (purinergic receptor P2Y14)
- PAX8 (paired box 8)
- POLR2E (RNA polymerase II, I and III subunit E)
- PRNP (prion protein (Kanno blood group))
- RASGRF1 (Ras protein specific guanine nucleotide releasing factor 1)
- RBKS (ribokinase)
- REEP5 (receptor accessory protein 5)
- SFRP1 (secreted frizzled related protein 1)
- SLC14A2 (solute carrier family 14 member 2)
- SLC25A13 (solute carrier family 25 member 13)
- TAOK2 (TAO kinase 2)
- TBC1D1 (TBC1 domain family member 1)
- TCF3 (transcription factor 3)
- TFCP2 (transcription factor CP2)
- TM4SF1 (transmembrane 4 L six family member 1)
- UBQLN2 (ubiquilin 2)
- WSB1 (WD repeat and SOCS box containing 1)
- XK (X-linked Kx blood group antigen, Kell and VPS13A binding protein)

Down-regulated or lower (115):
ABCF3, ADAM28, ADCY2, AGAP2, AICDA, AKR1C1, AKT1, ALDH4A1, AOAH, APOC4, APOE, APPBP2, ARHGAP25, ASGR2, ASMTL-AS1, ATP4B, BCAT1, BCL7A, BLCAP, BNIP3L, C1orf21, C2orf68, C2orf72, CA4, CACNA1G,
CACTIN, CADM4, CALCRL, CALM1, CALM3, CALR, CAPRIN2, CASP3, CASP7, CCDC81, CCN2, CDC25A, CDK16, CEBPE, CELSR3, CENPN, CETN3, CNPY2, COL10A1, COL5A3, COL8A1, CPA2, CPEB3, CRB1, CSGALNACT2,
CYP1A1, DEGS1, DHRS2, DIAPH1, DKFZP547G183, DNAJC9, DOCK9, DOP1A, DTNB, DUS1L, ECPAS, EFR3B, EGR4, EIF1AX, EPS8, EPX, ERBB2, FAM120A, FGA, FKBP8, FRMD4B, GAPDH, GMNN, GNG11, GPRASP3,
H1-1, HDAC6, HFE, HHEX, HNRNPL, HTRA2, IDH2, ILRUN, ITGB3, KDELR2, KIAA0319L, KIFBP, LSR, MAPKAPK5, MCM3, NALF2, NPBWR2, NR2F6, NTRK2, PARP1, PAX8, PIK3R4, PMP22, PMPCA, PNLIPRP2,
PPIB, PPID, PTPN13, RARB, SKP1, SLC1A1, SMIM2, SPAG7, ST3GAL6, STAMBP, TGFBR2, TWF2, ZNF79, ZNF821, ZNF862
